Organism: Homo sapiens
Source: Harmonizome dataset Tahoe Therapeutics Tahoe 100M Perturbation Atlas
Set type: drug perturbation
Association: gene-drug perturbation associations by differential expression of gene following drug perturbation
Measurement: gene expression by RNA-seq

Increased expression (100):
SMYD3, CTNNA2, NFIA, DST, ZNF292, AUTS2, GBE1, P4HA1, PGK1, TOX, ARFGEF3, YEATS2, ZNF608, ANKRD12, CABIN1, EEF1A1, UBR5, TTC28, AGAP1, OGA, HELZ, EEF2, ERO1A, EFNA5, SOX5,
CDH18, EGLN1, ATRN, KIAA1958, GARS1, KMT2C, ERC1, PIAS2, ARID1B, RPL4, GNPDA1, PHF21A, LRBA, FMNL2, NGLY1, RPL11, LOC112694756, RPS4X, ZFAND3, ANKS1B, ANKRD36, PRELID2, TANC2, DOCK3, NEBL,
GYS1, PTCH1, CAMTA1, HNRNPA1, NCOR1, ANKRD11, PFKFB3, PDK3, RBPJ, EXOC6B, SET, USP9X, NR4A3, CHD7, RPL3, SBF2, MED13L, NACA, RBM33, POFUT4, MXI1, NUCKS1, AKT3, UBR4, NALF1,
BNIP3L, BNIP3, PFKFB4, WSB1, NEDD4L, PNISR, UBE2E2, JARID2, DYNC1H1, SRSF4, CSDE1, BBX, RLF, WDPCP, FOXO3, TPI1, SYNE2, ARB2A, TBL1X, PTK2, H1-4, RORA, EIF1, CHSY1, GNAQ

Decreased expression (100):
SLIT2, SCD, SEMA3D, PTMA, RPLP1, HSP90B1, IFI6, RIGI, EIF5B, VMP1, VCL, CTNNA3, TENM3, COL5A2, ACTG1, EIF4G3, STAT1, HSP90AA1, ZFP36L1, HHIP, GNB1, PNPT1, BACH2, ISG15, RAB10,
CRK, PRICKLE1, INTS6, YWHAB, FTL, EIF2AK2, NRG1, HNRNPC, NAA15, HMGB1, UBAP2, PMP22, RPL35A, RPL28, SOX4, CCDC138, VDAC1, ANKRD17, PHF14, E2F3, DDX46, CANX, DNAH14, CSE1L, ABCE1,
HNRNPA2B1, LRPPRC, ZNFX1, VEGFC, SEMA3A, SF3B2, HMGA1, RSU1, SHISA5, IFIH1, ARHGAP32, ARIH1, RPS2, ESF1, HSPA5, CCT6A, TRIP12, PARP14, SERBP1, RPS29, CELF2, ZNF207, RAB7A, ZSWIM6, HSPA4,
CMSS1, SETX, ZMYM4, MYL12A, RABEP1, HIRA, TRAP1, UBE2R2, TFPI2, NOC3L, NOLC1, GNL3L, BCL2L13, C1orf159, EGR1, WLS, PDIA3, STAT3, TAF1D, ITGB1, KATNBL1, GSPT1, NT5C2, SIK3, B2M

Gene set: Irinotecan (hydrochloride)_C-33 A
Irinotecan (hydrochloride) perturbation in C-33 A cell line (Tahoe Therapeutics)
